Organism: Rattus norvegicus
Source: Enrichr library DrugMatrix
Set type: genes differentially expressed in rat or human cells and tissues after a compound
Resource: https://ntp.niehs.nih.gov/drugmatrix/

Up-regulated or higher (314):
Abat, Abhd14b, Acaa1b, Acat1, Acbd6, Ace, Acox1, Acox2, Acsl4, Acsm2, Acta2, Adamts1, Adh1c, Adhfe1, Adtrp, Agl, Akr1a1, Akr1d1, Alad, Aox1, Ap2m1, Aph1a, Apoa1, Apoa2, Apoa5,
Apoc1, Apoe, Arg1, Arl1, Aspg, Tat, Atp1b1, Atp5f1c, Atp5f1d, Atp5mc3, Atp5po, Atp6v1c1, Bet1, Bola1, Bsg, Bzw1, C18h18orf32, C8b, C9, Canx, Ccdc47, Ccnl1, Cd14, Cd302, Cdc42,
Cdc5l, Cdh1, Cdo1, Ces1c, Ces1e, Chka, Ciao2a, Clic2, Clk4, Clpp, Clu, Cmbl, Coa5, Copb2, Cops4, Cox14, Cox19, Cox7a2l, Cox7b, Cpb2, Cpt1a, Creg1, Creld2, Cstb, Ctsl,
Cuta, Cyb5a, Cyp17a1, Cyp2a2, Cyp2c6, Cyp2e1, Cyp2j3, Cyp3a18, Cyp3a23-3a1, Cyp51, Dcxr, Ddx27, Decr1, Depp1, Dhrs1, Dhx16, Uox, Dpys, Dram2, Echdc2, Eef1b2, Ehhadh, Eif2s2, Eif3g, Eif3h,
Erlin1, Erp29, Etfb, F5, Fabp7, Fahd2a, Fam32a, Fbxo21, Fbxw5, Fcna, Fh, Fkbp11, Fmo1, Fth1, Gck, Gk, Gldc, Glul, Glyatl2, Gmppa, Gnmt, Grhpr, Gsta2, Gsta3, Gstt3,
Haao, Hacl1, Hadh, Herpud1, Hmox1, Hnrnpf, Hprt1, Hrg, Hsd17b6, HSD3B, Hspa8, Hspb3, Igfbp2, Ilk, Insig2, Itih3, Itih4, Khk, Klkb1, Kmo, Lamp1, Lamtor1, Larp4b, Lias, LOC100912041,
LOC120101643, LOC679725, Lrp1, Lsr, Luc7l2, Manf, Masp2, Mat1a, Mcee, Mfsd2a, Mgst1, Mrpl17, Mrpl28, Mrpl30, Mrps16, Msrb1, Mst1, Mtarc1, Mtarc2, Myd88, Ndufb11, Ndufb5, Ndufb7, Ndufb8, Nedd8,
Nipsnap1, Nit1, Nme3, Nrbp2, Nudt21, Nudt4, Nupr1, Orm1, Otc, Park7, Parl, Pccb, Pck1, Pcsk6, Pdia3, Pecr, Pemt, Pfkfb1, Pgrmc1, Plau, Pnrc1, Pold4, Polg2, Polr2i, Pon1,
Ppp1ca, Ppp4r3a, Prkd3, Prodh1, Prodh2, Psma6, Psmb2, Psmb3, Psmb7, Psmc1, Psmc4, Psmd13, Psmd3, Psmd4, Psmd6, Psme1, Psme4, Psmg1, Pxmp2, Qprt, Rbm25l1, Rbm8a, Rcl1, Reep6, Retsat,
RGD1309362, RGD1564906, Rnf139, Rnf7, Rnf8, Rpl18, Rpl21, Rpl23, Rpl32, Rpl6, Rps11, Rps19, Rps20, Rps3a, Rps5, Rps8, Rraga, S100b, Sar1b, Scarb1, Sccpdh, Scp2, Sdc2, Sdf2l1, Sdf4,
Sdhb, Selenbp1, Selenop, Sephs2, Serp1, Serpina3n, Serping1, Slc10a1, Slc37a4, Slc40a1, Slc66a2, Slc7a7, Slco2b1, Snrpel1, Sod1, Sod2, Spcs3, Spp2, Srsf11, Srsf5, Ssna1, St3gal6, Sult1a1, Sult1b1, Sult1e1,
Swi5, Tcea3, Tcp1, Tmed9, Tmem126a, Tmem14c, Tmem176a, Tmem205, Tmem256, Tmt1a, Tnf, Tnfrsf1a, Tram1, Trap1, Trappc6a, Tsku, Tst, Ube2z, Ubl4a, Ugdh, Ugp2, UGT1A6, Ugt2b15, Unc50, Use1,
Usf2, Uso1, Usp3, Usp5, Vmp1, Vps29, Wfdc2, Xirp1, Ythdf1, Ywhag, Zfp189, Zfp354a, Zfp36l1, Zfp598

Down-regulated or lower (286):
Tsc22d1, Gdi2, Katnbl1, Cxcl12, Ibsp, Idi1, Nfe2l2, Adipor2, Kmt2b, Aadat, Slco1a1, Nrep, Cth, Rpl35a, C1qc, Rpl39, Gda, Pfdn5, Ppp1r3c, Ebp, Pgap6, Baat, Rps6, Hnrnpm, RT1-Da,
Prelid1, Bmp1, Ybx3, Abhd2, Perp, C5l1, Psma2, Cdc50a, Ppa1, Aldh3a2, Psmb4, Abcb11, Tgoln2, Cox5a, Capn15, C1qa, Dpp4, Tsen34, Gamt, Nme2, Lcat, Ivd, Rps17, C2, Gusb,
Ldhal1, Ang, Eif5, Nnt, Msmo1, Acaa2, Acsl3, Pdcd2, Pklr, Serpina11, Ndufb10, Cp, Os9, P4hb, Dus1l, Selenof, Smpd1, Alas2, Puf60, Nlgn2, Ran, RGD1565889, Fos, Tmbim6, Urod,
Sigmar1, Clp1, Mxd4, Mpc1, Spon2, Prph, Alb, Map2k5, Acadvl, Phlda3, Pah, Fabp1, Slc27a2, Agxt2, Ip6k1, Selenow, Slc25a30, Cd74, Comt, C4bpb, Vkorc1, Mal2, Tprg1l, Plpp3, Cavin3,
Rbp1, Tagln2, Tbce, Araf, Mrps5, Sc5d, Slc25a25, Serpina3m, Fah, Cycs, Psmb9, Mpst, Rps15, Vtn, Txnip, Zfand6, Tnfrsf9, Cope, Ctdsp1, Amacr, Ddc, Cyp2c11, Macrod1, Slc22a1, Tmed2,
Nipsnap3a, Serf2, Pgk1, Mrps7, Aadac, Pon2, Plg, Acly, Ephx1, Ankrd13c, C10h5orf15, Abcc6, Mdh2, Pabir1, LOC100125365, Sult2a1, Rpl10, Tars1, Upb1, Plbd2, G6pc1, Psma4, Fdft1, Sert1, Isca2,
Nt5e, Anpep, Ccl6, Pop5, Ttc13, Sparc, Rab11a, Hmgb2, Cyp7a1, Pmvk, Gckr, Shmt2, Enpp2, Tmcc2, Acp2, Rai14, Pld2, Cfl1, Serpina10, Calm2, Glod5, Cops9, Emc3, Ttn, Acss2,
Stac3, Serpina3c, Ssr2, RGD1561181, Mrfap1, Asic3, Anxa1, Vdac3, Eci3, Osgin1, Mif, Slc19a2, Gjb1, Acadl, Churc1, Avpr1a, Rps10, Hsd17b2, Pnp, Adra2b, Ghdc, Rdh16, Timm10, Pigr, Tmub1,
Sec11c, Rnf10, Rrp7a, Prdx2, Hmgcs1, SULT1C1, Popdc2, Suclg1, Azgp1, Akr7a3, Mrps23, Tyrobp, Mrps35, Cmpk1, Vegfa, Col4a1, Hspa5, Cd63, C3, Phb2, Fetub, Atp5mc1, C1qb, C1qbp, Gbe1,
Acadm, Serpind1, Rpl12, Arap1, Rcbtb2, Fbp1, Csrp1, Rpl29, Cdk1, Csad, Gc, Smad5, Plaat3, Mrpl15, Amfr, Eln, Cdv3l1, Ca3, C4bpa, G0s2, Jun, Cyp2c22, Guk1, Npc2, Cept1,
Fads1, Hao2, RGD1565157, Stt3b, Cxxc5, Ldha, Carhsp1, Acsl1, Tmem254, Uqcrc2, Cbs, Rdh11, Pdcd6ip, Elp2, Tpt1, Rnaset2, Inhbe, Flna, Id2, Nsdhl, Pts, Stmn1, Akr1c14, Vps51, Cela1,
Tspan12, Ei24, Nr1h3, Hp, Txn1, Tent2, Snx3, Cyp4f6, Tbca, Spc24, Fgb

Gene set: Fluphenazine-22 mg/kg in Corn Oil-Rat-Liver-3d
